GALE
Homo sapiens, CM4AI KOLF21J CRISPRi Gene Perturbation Atlas, Harmonizome

Up-regulated genes (214):
MAPRE1, TMPRSS5, ZAN, CECR2, CHRNA10, ACSBG1, MAGEA10, PDIA2, PGGHG, UPK1B, MUC20, CLDN14, DMP1, YIPF7, B3GAT3, C8orf90, TTF2, COL6A5, EDDM3A, CTXN2, RHEX, IP6K3, DRC5, RCVRN, SLC28A3,
DUOX1, TMPRSS15, HRG, OR10A4, PTTG2, NELL1, ADAT3, GOLGA8R, C3orf22, SHCBP1L, OR6B1, TGM5, GNG13, BPIFB1, PRR15L, GMCL2, LPAR5, ADGRG3, PKHD1L1, KIAA0408, SEC23B, ERAP2, SNTG2, CARD6, ADTRP,
ADCY5, TRAIP, SLC6A17, ICAM4, IRF8, SPHKAP, ITGA10, SLC38A3, MYZAP, LIPC, C16orf90, MS4A4A, DNAAF8, CDC50A, SDR16C5, PABPC1L, GK5, NBPF1, POLDIP2, LHX2, LILRB3, SDSL, FOXI2, PRMT8, SHISA8,
NUP93, CLEC14A, A3GALT2, QPCT, BHLHA9, NLRP9, OR10G7, NIM1K, THTPA, EXTL1, PLAC8, CFAP299, REELD1, FGF4, SAMD11, NRBP2, IL15RA, OCM, MAP4, VMO1, HOXC13, UBE2V1, EFNA4, NPIPA3, ULBP1,
TBC1D3L, CDK16, OR2T8, CSTA, SOWAHB, SULT1E1, SLC6A18, GCOM1, GNG14, KLHL33, MYH6, B3GALT2, MYMK, TACSTD2, ISLR, SLC13A5, PPP2CB, LANCL3, CLCNKB, ABCA4, TKTL1, DEFB105A, BIN2, ADGRL4, TTC9B,
NFAM1, HLA-DMB, ITGB2, OLIG2, CIROP, UGT2B11, STYK1, CCN5, AGXT2, NLRP6, ZNF195, MUC13, P2RY13, NDST2, ACBD5, TREML2, MYH13, GPR151, GPR84, HCRTR1, ZC3H8, AMBRA1, DPEP2NB, ZNF792, RNASE9,
CARNS1, P3H2, PCDHB11, CMTM5, OR51L1, SPATA9, ZNF439, FOXN3, SLC17A8, BTNL3, GK, RBBP8NL, RASL11A, ROPN1L, SLAMF6, NPIPA6, PRH2, CXorf58, IZUMO3, SLC25A41, GRAP2, KLHL1, CD5, WFDC9, BCL2L15,
OR10AG1, MCHR2, PLVAP, ZSWIM2, MAP3K19, INTS6, FAM209B, OXER1, ALOX15B, OR9A4, R3HDML, CALML6, PHLDB2, EFCAB9, CHIT1, SPDEF, KLK12, CHST5, CBLIF, VWA7, HELT, NUPR1, MYBPC3, MORC1, PMCH,
SPRR1B, RNASE6, COXFA4L2, EPO, STRC, C11orf91, CEP295NL, SMIM23, CETP, ALB, SLC7A1, PARP6, SGK2, TBX2
